Organism: Homo sapiens
Source: KnockTF
Method: differential expression after knockdown or knockout of a transcription factor or cofactor; direction is not given

Most changed genes, in the source's order (499):
NLRP3, AFF3, MYO7B, GPR84, GPR82, S1PR3, DBNDD1, LIPG, DCLK2, CXCL10, CLIC3, MXRA8, DLL1, IFI44L, CXCL11, SH3RF3, CCL25, WDFY3, OR56B1, BEST1, KALRN, DOCK6, RYR2, SNORD1A, BCL2L14,
CCL2, RASEF, ADM, CHRM4, TLR4, CPNE6, SSPOP, NEXN, FLT3, PDE1C, SNCB, CD22, CCL23, IFIT1, DLGAP1, ECSCR, ZNF239, IFI27, ZFYVE9, MX1, CYP3A43, LRRC2, GSDME, CRISPLD2, GFPT2,
NFIB, IFIT3, HES2, PHF21B, SNORD26, LOC646278, IFITM3, TCF7, LRRC18, ENPP1, CFAP144P1, PAX6, WNT8A, LARGE2, SERPINA1, VSIG1, RUFY4, C11orf96, FREM2, PAPPA2, RGMB, SLC8A2, ARHGAP42, TMEM47, RASGRF1,
KL, NHSL2, SAMD4A, ANKRD18A, PALM2AKAP2, MS4A6A, ETV5, IFNGR2, ABCG4, ATP8B1, C1orf226, CASP12, CD300LB, DAGLA, GARIN1A, IGSF11, MDS2, POU5F1, RNF152, UNC45B, VTN, CFAP57, TCEA3, USP18, DNAJC5B,
JPH1, ATP12A, MMP7, ACSBG1, CMPK2, GPR3, INA, PLXNA4, GMPR, TSKU, ADORA2B, CYP4F29P, CALD1, CCDC38, CSRP2, CXXC4, DYNLRB2, GJD3, GLP1R, GML, GPR85, IGLON5, MMP24, MPV17L, OR2A1,
PDE4C, POU1F1, RIMBP3C, RNU12, SCUBE3, SLX1A-SULT1A3, SP5, THAP10, THSD7B, TSIX, TTLL6, LIF, NID1, ELOVL7, TPO, GLT1D1, EPB41L3, ARHGAP28, ZNF890P, ICAM4, IRX5, KLHL29, CLCF1, FAM241B, CIMAP1B,
ALDH1A2, AQP1, ASB14, BCAS1, CALY, CELF5, CLEC18A, CRIP2, DMRT1, EBF1, GASK1B, FXYD6, GPR52, HLA-G, HNRNPH2, IGFBPL1, LGR6, MAK, MATN2, MEGF11, MIR425, MYH6, NBPF6, PCDHGA4, POU5F1B,
RHOV, SEZ6L, SLC38A3, SNORA63, SNORD37, SOX6, TGFBI, ZNF135, TGM2, GCNT2, SEMA3A, IFI44, RSAD2, SLC17A2, FGF2, ISM1, COL6A5, BCO1, IFIT2, LVRN, CHRFAM7A, HSBP1L1, IL11, KIF17, MYO16,
RNASE2, RPL21P44, XK, IL23R, CXCR1, TANC1, KCNMA1, A4GALT, DDX60, CRYBA4, VIPR2, TYMP, NDST1, LGALS17A, TRIM6, CXCR5, NT5C1A, MAP1B, SLC16A9, ZNRF3, PTPN14, CCR3, AMACR, AMY1B, ANXA8,
CDA, CKMT2, COL4A3, CSTA, CYP21A2, DMKN, DNALI1, EDN1, F7, GASK1A, GARIN3, FAM86B1, FKBP1AP1, GABRR3, GPR88, GUCY1B2, HSPB9, HTR6, IGLL3P, IL22RA2, KCNA1, KLHDC7B, KRTAP5-10, L3MBTL4, MIR1537,
MIR2276, MIR3605, NBL1, NBPF4, NEURL3, NPR1, NUP210L, OBSL1, OR2T8, PEG3, PMEPA1, PRSS2, RBPJL, RTL9, SEMA3F, SH2D6, SHROOM3, SLC24A4, SLC25A27, SLC7A8, SLC7A9, SNORD116-7, SNORD91B, SPRN, TDO2,
TEK, TERC, THSD4, TOM1L1, TRIM71, TSPAN12, WDR88, WIF1, WWC1, MX2, DGKG, NKX3-1, APBA2, CLIC6, CLMN, MGC16275, SCUBE2, ADAMTS15, ADAMTS10, XDH, ETV7, CELA1, DNAH8, SDC1, CHIT1,
TNFSF15, DOCK4, EPB41L1, IGSF6, RNU11, MB, CNTNAP1, IRF8, PTK2, ASB4, ASTL, DNM1P35, FAM157B, GOLGA6C, GXYLT2, IL21, IL22, RUNDC3A, SERINC2, SNORD19B, ST6GALNAC2, WNT16, SPRED1, MEIS3, PI16,
SPRY4, COXFA4L3, PEAK3, CLDN5, COL4A4, DPF1, MYL9, SH2D1B, TNFRSF21, GPA33, SNED1, BAIAP3, LAMP3, NCKAP5L, DENND5A, KCTD16, PARD6G, ST8SIA5, UACA, ELF3, NR6A1, RTL5, CX3CR1, PDE8B, ENOX1,
SELP, BMF, CIMAP2, IER3, CTSG, SH3PXD2B, UST, ACSM1, SNORD15B, NCF1, MEOX1, FGFBP2, TMTC1, CSGALNACT1, ABCA12, ACTG2, ACTN3, AICDA, AIF1L, ANXA8L1, ART3, ATP6V1C2, BCAN, MAJIN, LYLDT1,
EPCIP, C5AR1, C6orf141, CFAP69, CABP1, CADM2, CARD10, CFI, CLEC17A, CLEC7A, CNFN, COL2A1, CRYBB2, CRYBB3, CSAG3, CXCL2, CYP3A4, DOC2A, DRD3, EEF1DP3, ESAM, NIBAN3, FAM20C, FBLL1, FGD1,
FGFR2, FKBP9P1, KLF3-AS1, FLNC, GCK, GGT3P, GLYATL3, GOLGA6A, IL17F, IL6, KCNE1, LAMB4, LOC646903, LOX, DRC3, MFAP3L, MIR3662, MIR3942, MIR628, NRG3, NTN1, OLFML2A, OSR2, PITX1, PKP3,
POF1B, POM121L9P, PLPP2, PPIL6, PRRT4, DISP3, PTPN20, PVALB, RHOXF1, SERINC4, SERPIND1, SFN, SGCA, SIK1, SLC39A2, SLC5A11, SLC7A4, SMARCA1, SMTNL2, SNORD116-28, SNORD76, TAS1R1, TAS2R46, TLR7, TMEM158,
TNNI3, TRNP1, TRPM8, TRPV5, TSPAN9, TTLL10, TUBA4B, TXNDC5, WNK2, WNT2B, XIRP1, YIPF7, ZDHHC1, ELL3, TOX2, ARHGAP31, STAT1, CCR7, HTR7, OTOF, CDHR3, FHAD1, RFPL2, RAB32, IFI6,
ITGB5, LOC653513, OAS3, ZNF697, IRF7, PAX5, EDN3, SULF2, PAK6, ARMH1, IGFBP4, FUT5, H2BC3, LOC100379224, SLC16A2, SLC30A3, SNORA22, C3, PDE7B, BTK, ARK2C, CCDC160, LTF, PDF

Perturbed factor: PRDM1 (DataSet_03_421)
